Organism: Homo sapiens
Source: KnockTF
Method: differential expression after knockdown or knockout of a transcription factor or cofactor; direction is not given

Most changed genes, in the source's order (500):
SLC6A12 RAB17 S100A4 CDH17 SLC22A16 SLC4A11 H1-2 VNN2 ZNF467 GPAM SOX9 RGL1 GBP2 C9orf152 SCNN1A HPGD COBLL1 EDNRB TSPAN6 KLF2 LOC55908 PAQR8 ACOX2 HPX ENO3
CITED2 ETNPPL LIPC VAV3 PLAAT4 ITPKA SRXN1 ST3GAL6 ELL2 PLPP1 TRIM31 UGT1A1 GEM PUS7 DPYSL2 AKR1B1 H2AC18 IL17RB PITX1 EHF CDCA7 ARG2 TPD52L1 TBC1D2B MAP3K8
TENT5C SYT11 OSGIN1 ADA PELI1 IGFBP1 TENT5A FRMD3 SOWAHA TRERF1 AGMAT FGFR3 GLS STK26 TMEM98 APP CDKN1A AHSG CXCL8 LDHB GOLT1A PANX2 FBXO33 NR1H4 NQO2
C17orf58 BAAT LYZ GFI1 SPRYD3 TSPAN8 CEMIP2 GPR37 HSD17B6 YPEL5 CHAF1B LYPD1 RABEPK BOLA3 HSD17B8 FOSB HES7 TMEM14B IMPDH1 FKBP5 C19orf33 CPN1 COBL FOXA1 HPD
SRM ZFP36L2 H2AC6 CPE LINC00324 FAH CFB RANBP3L LY6E DAAM1 IRAK2 ADCY3 TACC1 ORM2 H2BC21 TTLL12 ZBTB38 TNFRSF11B GC MAGED1 IRF1 MTAP APOB SMIM14 H2BC5
SLC16A9 TIMM10 VSIR ODC1 DHX32 GEMIN5 PFKM GLYCTK MTTP ZBED10P TRIM4 UBE2L6 NPAS1 MMD ATP1A1 SH3BP4 SLC7A5 ORM1 HSPB8 SPRY4 UCK2 DLG4 GSTM3 KATNB1 CYP1A1
PRRG2 SDC1 ECI2 TAPBP GPX2 LHFPL2 CYP3A7 VEGFA CREB3L2 HBP1 COPRS ADORA2B TSPYL2 TGFBI CBR3 F5 MOSPD1 AADAC TIMP1 STC1 NAV2 COQ3 ELOVL4 EMG1 PLOD2
BCL6 H2BC12 BMAL1 RRM2 SDCBP P2RY11 OPTN SDF2L1 AQP10 PNMA2 GLCE YPEL2 BRI3BP SFXN4 LIMA1 PCNX1 SERPINA3 SLC2A4RG IL15 ANGPTL6 FZD2 SPRY1 RRS1 HIP1 FBLN1
SAPCD2 DUSP5 FKBP11 ANGPTL3 CREB3L3 CSF1 GFOD1 EXOSC1 PARP14 ALKBH3 PHF11 PLEKHF1 THBS1 GDF15 EMP3 SCHIP1 FH IRF2BPL PAK1IP1 NOPCHAP1 RHBDF2 LIME1 FEZ2 EFNA1 FZD5
DUSP1 PCBD1 MEF2A RGS10 SERPINE2 NFIB PDSS1 ADAM19 MCM10 PHB2 H4C8 CBX5 C12orf57 NFKBIA TAMM41 MAPKAPK3 SORD BLMH PFDN6 ATP5MC1 CD7 PPARG MLKL FILIP1L SESTD1
LRBA MRPL15 LOC401233 PPP1R3C APOC3 RPP40 MPV17 MAP3K1 KTN1 NTS C19orf48P SLC44A1 MT1X ANKRD13C ELL3 ABCB6 TRMT5 SLC7A1 CBR1 YPEL3 TM2D2 GSR TMSB10 MRPL54 COMTD1
HMGN2 SLCO4A1 CCNY ANXA1 AMACR KIF2C MSMO1 MAP2 MCM2 MAT1A CASTOR3P SLC7A7 POLR2D CYP2J2 FRK CHEK1 FMO3 LINC02210 KCNK5 PPP1R2 GNL3 HARS2 DPH5 MOCOS SLC67A1
DAB2 PELI2 TESK2 CCDC167 EID3 COPZ1 SLC5A3 ZNF425 PSD4 SLC38A2 CXCL16 SEC14L1 NINJ1 ADSL ZSWIM6 FBXO2 PFKFB3 XYLB RCC1 FCGBP ACOT7 IMP4 E2F7 APOH ABCC5
CEBPD SLC1A5 TMT1B VILL EEF2KMT PTPN4 CDC42EP2 LARP6 TM4SF4 FAM81A CYP2C18 TRAP1 NOSTRIN WNT10B H4C3 EPOR SLC35F2 SSR3 AHI1 STEAP3 F12 CMTM7 PEG10 NEIL2 COQ9
PHACTR2 TBL2 GYG1 KITLG PTPRK NUDT2 RAB38 TRIM47 DUS2 ITM2C PLPP6 SMARCA1 SLC67A1-AS DUS3L GFRA1 VPS25 TUBB2A CACNB3 TPMT MRPL24 LIN7A DIAPH2 PLA2G12B GEMIN6 ARHGEF2
LOC338758 DDC HMGCR EXO1 C4BPB APOM PRMT3 CYB5D2 LPXN SP110 RPS23 ACSS2 UHRF1 ZBTB4 TMEM185B ATOSA S100A16 IDH2 POLR1E DCP2 CTH EHHADH PAPSS1 POLD2 BORCS7
ATAD3A ZSWIM4 MYBBP1A H3C2 BOP1 SLC1A3 SOX13 PPP1R15A RPL29 PINK1 CPNE3 MCM5 BCL2L13 GRN MCM4 MTIF2 ZNF544 SLC2A1 METTL1 EBNA1BP2 SNX8 TMED6 CCDC71 PHLDA2 POGLUT3
TSPAN3 NEO1 TOB1 P3H2 KLF5 C1orf115 NAT10 BCAT2 LYSMD2 NKX2-5 BCAT1 OVGP1 PFAS PA2G4 SYTL2 TIGD7 NECTIN3 SSH2 GJB1 PNPLA2 POLR1G LRP3 LCOR NEK6 RND1
ZFAND3 EXOSC5 KYNU SLC19A1 SLC39A14 KISS1R PDK3 ASPSCR1 UBE2C CCNA2 SOX6 CCNB2 TSPAN7 IMPDH2 MRPS6 METTL25B HPCAL1 UBIAD1 POP5 MAP7 TUBB POP7 SRPX2 CELSR3 PKM
FGD6 AFF4 PRNP C11orf52 DDX18 TACC2 WDR41 PTTG1 EEF2K ADCY6 SF3A3 ATP6AP1 NAPB ANKRD1 LTBR CASP4 STXBP5 TFF2 KIAA0513 SLC25A10 TBC1D8 SDSL TMEM45A PDE3B PIMREG

Perturbed factor: HSF1 (DataSet_01_178)
